Organism: Homo sapiens
Source: Harmonizome dataset RummaGEO Gene Perturbation Signatures
Set type: gene perturbation
Association: gene-gene perturbation associations by differential expression of genes across RNA-seq samples from NCBI GEO
Measurement: gene expression by RNA-seq

Increased expression (1128):
ASDURF, HMGCS1, TMSB10, PHGDH, HSPB1, TUBB4A, HNRNPR, PDCD4, CCNH, YWHAB, TXN2, PSMA6, MCM6, NSF, STIP1, ARHGAP1, RPS19, LOC101928965, ATP5MF, CKLF-CMTM1, PITRM1, DMAP1, DYNLT1, KPNA2, MRPL20,
CNFN, CKS2, PSMC3, LDLR, FMC1-LUC7L2, PCBP1, RPS16, ATP6V1H, PDIA3, UBE2I, H3-3B, UBA52, MDH1, MTLN, CDK11A, CACYBP, COX6C, TFG, RPS29, ENTPD2, PMPCA, UBAP2L, EDF1, EIF2B4, H3C7,
C11orf98, MRPL24, PSMA1, DNAJC8, LAMTOR5, NUDT9, ATOX1, H2BC5, NDUFB6, UQCR10, RRM1, CDK11B, PFDN6, PARK7, CLTC, LTA4H, UPF3B, HM13, NR2F2, ACYP1, TPM2, FBL, SUPT6H, TMSB4X, PRKCSH,
CCDC124, SSB, RPLP2, XRCC6, CD44, SEC61B, EIF3C, EIF1B, CETN3, SERPINB1, GDF15, ANAPC11, WDR18, MBIP, SMARCB1, NDUFB8, MTHFD1, WDR75, AREG, MSN, URGCP-MRPS24, NUB1, HSD17B10, EIF2S3B, MAPRE3,
NFYC, METTL1, RUVBL1, GABARAPL2, LYAR, C6orf52, KPNA1, SRP54, FRA10AC1, STMN1, KRT18, DARS1, MT1G, TCEAL9, H2AZ1, VAMP8, CLU, RAB43, CDC42, UTP11, CUTA, UGDH, PPDPF, CIAPIN1, HNRNPL,
APOBEC3B, MYL9, NDUFA12, ATP5MK, SNW1, HPRT1, SAMM50, SERPINB6, ETFB, DNAJA1, ERP44, POMP, USP5, GAR1, FAIM, RNASEH2A, CSNK2A2, HEBP1, RRAS, TFB1M, VPS72, SLC25A5, LSM7, RPS15A, EPCAM,
CTPS1, DAD1, RACK1, TXNL1, NOSIP, MAT2A, GARS1, PIN4, TOMM6, EIF3J, NOP58, CSTA, EXOSC7, EIF2S1, SMARCA1, DHPS, IWS1, MAPRE1, CSTF3, PSMD12, SARS1, HRNR, TUBA4A, AATF, SMDT1,
NACA2, PTGES3, TP53RK, CHTOP, TYMS, HSPH1, VDAC1, RPL14, NMI, PARP1, PRMT1, CNN2, DCAF13, NAA38, RPS5, CSNK1D, ALAS1, RPL31, VDAC3, PSMC4, CTNNB1, UQCRC2, BANF1, PA2G4, CCT4,
RPL5, NDUFS5, BOLA2B, CDC123, DNAJA2, RPL29, NR1D1, TXNDC9, SLC39A4, TUBB4B, IFITM2, SNRPF, CDC37, RPL23, RPL17-C18orf32, HTATSF1, RPS27L, CHMP2A, FRG1, ZNRD2, PRIM1, FAM50A, NARS1, NOP14, SNRPA,
MPHOSPH6, POLR2G, MRPL37, ACD, UXT, THRAP3, THOC7, ATP6V0C, GMNN, TUBB2A, SYNCRIP, PRKCD, C1QBP, APEX1, RAB7A, ACOT7, ASNS, TSLIG3A, TKT, HSPA5, RGPD8, KHSRP, CMBL, NOB1, RPS7,
NAA80, HYPK, NOP2, FKBP4, ARHGDIA, CFAP298-TCP10L, ITGB3BP, H2AC11, CS, SRSF5, NDUFA6, KRT19, PPP3CA, RPL34, PSMA4, EIF1, DCTN3, PPID, COX5B, YWHAZ, JUP, MYG1, UBA1, RAB8A, MGST1,
BCL2L2-PABPN1, YTHDC1, RPS10, SOAT1, TARS1, EIF4A1, DKC1, ESF1, HNRNPA1L3, UBE2B, FSCN1, SPC25, SH3BGRL3, RALA, ADRM1, SUB1, TSLIG3B, SRSF4, RPL36AL, BLVRA, HSPA1A, PTRH2, SORD, PCNA, BEX2,
UBQLN2, ZNF326, RBM4, FDPS, CXCL8, POLR2L, RPL26L1, RPL3, OAT, INO80B, LEO1, PLAUR, SNX1, HNRNPA1L2, CRYZ, S100A6, SHMT2, MMADHC, EMD, ALDH7A1, MYL12B, SNRNP200, GTF2A2, PSME1, PUM3,
RPS15, MDC1, UBE2M, SF3B6, HARS1, PNPLA2, ACTN4, NSRP1, CETN2, RRM2, H4C15, NDUFB10, C20orf96, CHMP4B, UBXN4, RNASE7, SKIC8, S100A13, PPME1, TTC1, HSP90B1, PSMB7, EWSR1, GNPDA1, ATP6V1E1,
FXYD5, UTP18, RTN3, PFN1, DDX27, MED10, COX5A, FUBP1, NOL7, HNRNPA1, ATP5MF-PTCD1, SERF2, ACTG1, SF3A3, PFDN4, MAGED2, MAP1LC3B2, RANBP1, MYH9, RBMX, FABP5, COPS2, PFDN5, TRIM28, USP4,
FAM47E-STBD1, HNRNPDL, PTTG1, DNAJC5, COX17, GTF2H4, DECR1, ELAVL1, PTBP1, H2BC4, ILF3, TAF15, DDX39A, PSME2, RPS27, NOL11, BUD31, MAGOHB, NFE2L2, TCEAL4, NRBP1, NDUFA1, AARS1, DDX46, MT1E,
RPL32, EEF1A2, HADH, PSMD14, ENO2, TPTEP2-CSNK1E, ATP5PO, ANXA3, H2AX, RPS3, PPY, SNRPD2, AHCY, GSTP1, COPS6, RTL8C, HNRNPH3, RPS13, DYNC1LI1, TUBA1A, ELOC, RBM25, COXFA4, RPS18, NT5DC1,
UNC45A, GTSF1, HNRNPA2B1, NDUFS6, PSMB6, WDR1, RPL27, MICOS10, DCTN6, PDHA1, SLC25A3, PPIA, PRDX2, PLP2, CNOT3, CHCHD2, SEC61G, PDCL3, RSL1D1, SNRPB, PAICS, GPS1, ENY2, TK1, HSPD1,
SEC13, SMIM26, BCAS2, ANXA2, DAAM2-AS1, UBE2A, FARSA, ATP5F1D, APOBEC3D, MRPL12, RPS17, FARSB, SYNJ2BP-COX16, NDUFA7, DCTN2, SOAT2, PSMB3, BRIX1, PSMD13, PSMB4, TAF1A, MAOB, GALP, RPL15, CORO1C,
NAA15, VPS26A, PRKCA, PRPF6, DPM3, POLR2F, GTPBP4, SMN1, HNRNPH1, HINT1, H2BC15, POLR1A, RTL8A, ILK, SNRPG, REXO2, TAGLN2, ARCN1, TPM3, KCNN4, NRDC, PSMB1, SCAF4, CRNKL1, TFAP2A,
RNASEK, SF1, BORCS8-MEF2B, RBIS, H2BC14, MRPL16, ANP32A, EEF2, FDFT1, TRA2B, RPIA, HMGN3, SRRM1, CMSS1, TRMT112, BTG3, H2AC6, ATP5F1C, CHCHD10, DDX19B, PCK2, MORF4L1, PAF1, AIMP1, KHDRBS1,
ANXA7, NPM1, PHPT1, SFPQ, SRRM2, TATDN1, MIX23, CPNE1, TGIF2-RAB5IF, PMVK, SUPT16H, PSMC6, MAP4, UBL5, RBX1, NDUFB11, QDPR, RPL26, C14orf39, CCT2, RTRAF, PKM, SRFBP1, KPNB1, ACLY,
PPP2R2A, DHRS4, GNG5, H2BC17, PCBP2, COPS9, NMD3, DDB1, RPS23, PITPNB, H2AC19, LDHD, ZNF622, TRIP4, DPM1, HMGB2, SAFB, DNTTIP1, OST4, COX7C, NDUFA8, TOP1, FPGT-TNNI3K, HNRNPF, RBM3,
RPL19, GNL2, NACA, PPP1R7, ANXA5, FAU, PUF60, PSAT1, IDH3G, RBP1, PSMC2, COX7B, RRAGA, MRPL13, PYGL, PSMD4, RPS9, PDLIM1, ANAPC10, P4HB, WBP2, HMBS, PSME3, PSMA3, RPL36A-HNRNPH2,
CSTF2, DBI, RBBP4, TIMP1, SNRPA1, ATP6V1F, IP6K2, CBX3, BCCIP, YWHAH, TCF7L2, TNS4, MRPS31, RAVER1, HADHB, KPNA3, CCDC59, ATP5F1B, CCNK, GAPDH, YWHAE, S100A10, MFAP1, HNRNPAB, GNB2,
BLMH, PARP2, EFTUD2, FTSJ3, RBM8A, ZNF296, NUDT5, CSNK2B, S100A9, NME1, ISYNA1, EIF3D, FHL2, RPS11, VPS28, HAT1, EIF5B, PRPF38B, MRPL41, RSL24D1, ANXA4, KRTCAP2, TICAM1, MRPS9, RPS26,
SRSF7, TARDBP, RAB1A, APOO, ATP5PF, APOBEC3C, RPAP3, DHFR, LSM2, SNRPB2, HSPA8, PSMC1, ITM2B, CDC20, PPIF, NSFL1C, RPS24, TRAP1, TMEM256, GSTT2B, ANP32B, PSMA2, PSMD1, CAPZB, TUBB,
EIF3A, RPS14, DNTTIP2, RPL11, CLIC1, EEF1A1, HNRNPM, RPA3, USP14, TIMM10, EIF4A3, SNRPE, HIF1A, NQO1, NUP37, CHMP5, MANBAL, PPA1, AKIRIN2, ZYX, YWHAQ, SLIRP, UTP3, NDUFAB1, NIFK,
LGALS3, SAP30BP, GNAS, RNF181, ANP32D, PSMD7, COPA, MRPL1, EIF3M, PCDHB16, PARP4, ATXN2L, MAGEB2, ARL10, ATP5MG, BUD23, TIMM23, GMPS, GART, DDX47, RPL30, PRDX1, H2BC6, VPS29, RPL35,
HMGB1, ANAPC15, EMC2, PPIAL4E, EBNA1BP2, HNRNPK, BYSL, NPEPPS, NDUFB4, CKMT1B, RPL6, H2BC21, COPG1, EIF3H, EMP3, UBE2L3, SKP1, MYL12A, NAA20, UBC, SRP14, GNB1, CALM2, AIFM1, VCP,
CDK9, TACC3, NAP1L1, UBE2V1, DYNLL1, ATXN10, NAA10, PSMD11, RPL38, HSP90AA1, BTN3A3, KDELR1, KRT10, PTMS, DDX42, HNRNPA0, PGK1, ATP5MJ, LTV1, ATP1A4, ATP5PB, TRAPPC1, CHERP, NSA2, ZNF706,
UBE2T, EIF6, MRPL52, PPIAL4H, TRA2A, SF3A1, COX7A2, LSM3, H1-2, PSMC5, MPHOSPH10, HMGN5, HNRNPC, CARS1, HNRNPH2, PAIP2, FASN, CAP1, MRPS18C, NDUFB3, DDX24, PDCD10, STXBP1, RPF2, UBLCP1,
HMSD, CDC26, NDUFS4, C8orf44-SGK3, PPP6C, MT1X, HSPA9, ATP5IF1, POLR1D, EZR, LDHA, PSMD6, POLR2A, TIPIN, ZMAT2, U2AF2, ARF4, ERH, SF3B1, BRD4, CCDC12, LRRC42, UFD1, CCT3, MRPS23,
AK1, MRPS21, SLC3A2, FOSL1, LDHB, DHX15, XAB2, PBDC1, MDH2, U2AF1, WARS1, HNRNPA3, LAP3, TIAL1, IFT25, KRT8, MCM7, ARPC4-TTLL3, CHTF8, DEGS1, CLTA, ILF2, PPIH, ZNF813, MRPL33,
RPL28, DPY30, RPS21, CRABP2, OTUB1, MRPL39, H2BC11, RBP7, ENO1, MAGEA2, PTMA, POLR2E, HSD17B4, NAT10, SDCBP, NDUFC1, RPL39, RPL8, PLRG1, DDX39B, TECR, PSENEN, LACTB2, DUT, AHSA1,
TPI1, FUS, ADIRF, NFKBIA, UBB, SMNDC1, NDUFC2, IL18, AK6, RRS1, CCT5, CHORDC1, KRT85, ATP5MC1, WDR83OS, NUDC, ZRANB2, NEDD8-MDP1, CSTB, DDX5, GLRX3, GFUS, AP2S1, NOAZFP, PLAA,
SMC3, EPRS1, ASH2L, HNRNPU, NMU, H1-4, RPF1, ABRACL, PNN, CALM1, DHX9, EHD2, MOV10, NDUFB1, EPS15L1, ATP5MC2, PES1, PFDN2, STAT1, NONO, PSMF1, NFKB2, POTEF, HSPA4, DDX56,
GTF2H2C, TSG101, RPL35A, VPS52, MRPL15, CAPNS1, CNN3, CSE1L, SSRP1, USP11, MRPS6, COX6B1, CALR, PCGF2, GSTO1, SYPL1, SOD1, BACC1, UTP14A, LSM6, KLF5, EIF3CL, MRPL51, ANXA1, ARPC3,
H2BC18, COPG2, PET100, EIF3I, EXOSC8, SF3A2, ANXA6, AP2B1, MRPL58, NDUFAF2, IFITM3, DNAJC7, RPS25, SH2D4A, NXF1, LGALS1, GMDS, CTNNBL1, SSBP1, YTHDF2, S100A4, HSP90AB1, RPS4X, S100A11, CCT8,
PTGR1, UQCRHL, TOB1, H1-0, SNRPC, ECH1, CHAMP1, PPIL4, POLR2H, HMGA1, DDX1, MAP2K3, MRPL40, VTA1, SUCLG1, NDRG1, RPS27A, SEM1, RRP15, METAP2, EIF3K, MRPL36, ANKHD1-EIF4EBP3, UBXN1, SF3B4,
MCM4, ESD, UNC13D, POLR3K, PRR5-ARHGAP8, PLK2, DTNBP1, HDAC1, EPHX1, NME1-NME2, PPP3R1, RAB11A, CTNNA1, CCT7, UQCRB, RAN, CDK5RAP3, VDAC2, HNRNPUL2, COX4I1, MGST3, RHOA, CD9, METTL5, OCIAD2,
NDUFB9, MRPL53, RAB13, UQCRH, VAMP2, TPM4, RPL21, CHURC1-FNTB, IMPDH2, HIBCH, PMPCB, MTREX, NRGN, MYL12BP2, DNAJB11, FKBP3, SOX9, GDI1, UBL4A, FAM162A, TALDO1, MRPL4, SF3B5, UCHL5, MYC,
NASP, NOP16, SDHC, SRP68, CYB5R3, PDLIM7, SAP18, H2BC12, CCT6A, NEDD8, LUC7L3, NME2, SP2, UTP6, CENPW, TBCA, HSPE1, SRRT, DSTN, LOC112694756, UBE2C, EXOSC9, GPATCH4, ATIC, EEF1D,
UQCC5, PRDX5, NAF1, RPL7, GOLT1A, AIMP2, PSMA5, SARNP, ALYREF, C11orf68, MYL6, MT2A, PHLDA2, MRPS35, NOP10, EMC6, ATP5F1E, MRPS22, BEX3, LAPTM4A, ACTR2, DYNLRB1, NDUFA13, AKR1B1, HSPE1-MOB4,
CCDC86, COX6A1, POLR2K, XRCC5, EED, UTP4, SERBP1, HNRNPD, SF3B2, ATP5F1A, CKB, RPL7A, ATP5PD, JPT1, PRMT5, ANP32E, RPL22L1, ZNF83, CIB1, ROMO1, GABARAP, PSMD2, RPL27A, RPS8, TXNDC17,
SMARCA5, PSMB2, YARS1

Decreased expression (974):
C18orf32, ZNF546, KIAA1191, CA1, ZCCHC14, TRAK2, LHFPL2, FOXK1, HS6ST1, MDM2, SLC9D1, SLC25A43, TIMM10B, ALKBH5, NUTM2B, PPEF2, GATC, RNF217, FRRS1L, DIPK1B, FAM20B, LRRC58, FAT1, NBPF12, ITPRIPL2,
CHST3, C2CD2, MAPKAPK5, CDK16, TTC7B, NACC2, AGO1, ONECUT2, RBSN, AEN, TMEM81, USP12, MAMDC4, LRATD2, EXOC5, SLC66A2, DESI2, KCNMB4, IGFBP7, ARPIN-AP3S2, TBC1D1, NSMF, ZFP41, ABCF2, ADGRL1,
WBP1L, NBPF10, FOXD4, SNN, STARD7, SLC25A37, EEIG2, FKRP, EXTL3, AGAP1, MGAT4B, GAS2L3, MPHOSPH9, ACE2, ZNF846, ERO1B, LRFN4, SPG7, NEK4, ATXN1L, SLC60A2, TMEM181, PKP4, MSX1, HDGFL3,
CNTD1, ZNF587, ELK4, ZNF704, PAGR1, MPV17L, TBC1D3L, LMTK2, AGGF1, KIAA0586, TRAF4, CEP350, WSB2, IDS, ZFTA, OAZ3, SLC35B4, ANKH, DENND1C, HIGD1A, IPCEF1, IFRD2, BOK, KIF26A, NRARP,
ADAM32, CACNA1D, TMEM134, AKAP1, NAIP, AMY2B, CRK, FEZF2, PLCD3, DGCR6L, C1QL3, GTF3A, LTAP1, VIL1, RAP2B, TET3, DNAH11, ABHD17A, MOGAT2, SLC1A2, C19orf12, RNF141, CCNL1, LMNB2, LAIR1,
SPECC1, SBF1, OR51M1, CHRM3, PGAP6, CMTM3, DUS4L-BCAP29, PLEC, SYT15B, AMFR, IL17D, PHACTR3, YOD1, MED13L, CABP4, NKD1, BICD2, GUK1, NPR2, ITCH, MECP2, PANK3, ZFP91, BRWD1, DYRK2,
FOXK2, METTL9, SMG1, CARD14, NR1I3, ATXN7L3, LPAR3, CCM2, FAM8A1, SLC25A39, TDRD6, JMJD8, ZDHHC7, VKORC1L1, BMPR1A, NBPF11, IL18BP, ZNF236, FBXO10, DAND5, LIF, CELSR3, SNX18, CSKMT, GXYLT2,
GNPTAB, STUM, CDKL4, SELENOT, GUCD1, RIMS3, VTI1B, TMEM200B, DVL1, PSD3, MPRIP, MRGBP, NACC1, MAFG, PPP1R14B, REPIN1, NUDT3, NEURL1B, SMG5, SLC38A1, PEAK1, MAN1A2, DYNLT2, WIPF1, TBC1D16,
CNOT6, PACS2, GAN, NDUFS7, CNNM1, PCGF3, BSCL2, NKX1-2, CYB561, ERCC6L2, ZNF774, WWC2, AXIN1, SLC9A7, FNDC10, ABLIM1, KHNYN, PMFBP1, PLLP, LGR6, SERHL2, CTAGE8, SLC12A6, FAM135A, SMURF2,
GPR135, GVQW3, KLF13, NUDT4B, ZNF577, ADAM19, SLC7A2, CCDC62, EIF4EBP2, ATG16L2, ITPRID2, PLCE1, PLXNA1, ARFGEF2, UROS, NBPF19, MMP24, RNF207, NSD2, TMEM184B, KIAA0232, MARCHF2, PHYKPL, FMO5, RPSA,
VPS13A, ZNF37A, INSIG1, DOC2B, ZBTB39, ARPC1A, KCNQ2, TUG1, ARHGEF12, PILRB, FMN2, PLEKHJ1, INMT, KITLG, PRRC2B, SLC71A1, BCR, PGPEP1, MXRA7, MSANTD3-TMEFF1, TCF23, RAB11FIP2, B3GALT6, KCNH3, SLA2,
DYRK1B, SEMA6B, CCDC71L, PIKFYVE, MSL1, SHISA5, FBXW2, NBPF26, MYH10, PDZD8, FZD4, FJX1, DCAF8, ZDHHC11, C1orf56, TRAF3, TTL, DEPDC1, CEP290, SPRED1, SRXN1, VPS54, TMEM170A, PGAM5, DLG5,
SLC35A3, SMIM13, SLC29A4, TMEM106C, DACT3, CD6, ZDHHC2, BMAL2, RPS6KB2, KCTD15, EI24, CATSPERH, PRMT7, AMY1C, KLHL5, BRICD5, ARHGAP5, ATP11B, PPP1R26, POFUT1, BEST1, NCOR1, FUT4, EPHB4, ZNF652,
KREMEN1, TSPAN17, TUNAR, TMEM245, NOTCH2NLC, HAPSTR1, MTNR1A, PEDS1-UBE2V1, PTPN14, PPP1R9B, HOXA5, PPARA, LSM8, RSKR, DCBLD2, ABHD1, BCL2L2, KLHL36, TNNI1, AIDA, C2orf68, FSBP, KCNJ12, PARP6, TULP4,
LRTOMT, PCNX1, TMEM140, RETREG2, KLRD1, SH3TC2, SSH1, FAM171A1, C12orf75, ANKRD9, SACK1F, SLFN12L, GASK1A, TMEM64, PDF, CLOCK, DUS1L, AACS, FOXN3, TAOK1, RPLP0, HIPK2, NUGGC, ICE1, MAP3K2,
VMA21, GAREM2, FAM53B, IER3IP1, GREM1, PEDS1, RAB40B, SARM1, C7orf25, ZNF641, NEBL, DDI2, FZD5, ZNF664, THAP12, CENPB, ATMIN, KIAA0930, KCNJ15, PLCD4, RIMS4, XYLT2, BLOC1S6, FBXO41, RYR3,
CIITA, ZNF133, MAL2, TRPM7, CLDN16, FAM221A, ORAI2, TERT, SPTBN2, PGAP1, LSMEM2, ABHD15, IBTK, SPIB, PLEKHA3, OR10H5, MSANTD3, EFCAB14, SACK1A, FAM120AOS, SAMD8, XK, TMEM183A, ICMT, DBNDD1,
PURB, C8orf58, SPECC1L, PLCG2, ADAP1, PIP4K2B, USP46, EPHA6, ZNF793, FERMT3, HES7, ADRA2C, MXD3, RPL41, NPHP3, BMP6, VGLL3, MAP3K9, TGFBR2, RYBP, TBL1XR1, RALGDS, S1PR3, TRNP1, CCDC7,
CYSLTR1, RNF144A, ATP13A3, SLC28A2, ZNF25, ZBTB37, ULK2, LCAT, DENND11, LAMA5, MED12L, SPRING1, KRABD2, HECA, PHACTR2, ACER3, AGAP6, ARL5A, MAPK11, BDP1, STK11, SRGAP2B, VSIG10, MFAP3L, ZNF395,
ADGRA3, ZDHHC20, ERN2, ANKIB1, AGBL5, GRIN2B, PKD1, ZDHHC23, LMBR1, RPS2, DRAXIN, ITGB8, FAM171B, GDE1, REEP1, SYNJ2BP, DENND5A, HIC2, MALL, MEGF9, ERGIC1, EPOP, RPE65, CCDC69, MOSMO,
ADCY9, SRD5A1, PCNX2, PIEZO1, ZBTB16, IMPG2, ZNF532, NT5C3B, PCNX3, OLFM1, KLHL2, OAZ1, SLC35D2, INO80D, CTSS, FCGR2A, PPP1R9A, MFHAS1, RHBDL3, CERK, TRAF7, CREBZF, POMGNT1, NKAIN3, UBE3C,
ASPM, LINC02762, CACUL1, EGFL8, TBC1D14, CMTM6, CAMSAP1, HIPK3, TM7SF3, APH1A, PPAN-P2RY11, SLF2, ZNF621, CAMK2N1, CIDEB, BLTP1, KLF12, MIURF, ZNF8, C5AR2, PRELID2, TLCD2, TNFRSF25, LDLRAD2, B4GALNT4,
AMT, ZNF442, SLC67A2, MGAT5, PCNX4, RYK, CORIN, TRPV1, BRAT1, TAF1D, IRF2BP2, CIMIP2A, ARL4C, STARD10, SHC1, BLTP2, SHANK3, GK5, GTF2IRD2B, SLC35E2B, DEAF1, KIF6, ARHGAP21, RCN1, HTR7,
WDR74, USP48, KCTD19, GNAQ, ZNF493, TATDN2, CTC1, BCL11B, TRIM59, CLVS1, PPM1F, ZNF556, ZC3H11A, RABEP1, ISY1-RAB43, GRK3, USF3, ZNF367, CEP192, MAVS, SNX25, FAM168B, CHML, SFT2D2, FBXW7,
ATP6V1E2, RBM27, FBXW5, CSNK1G2, ERVW-1, POMK, IGIP, STEAP4, CNTN3, HDAC5, MCUR1, ALDH1L1, SLC24A4, GOLGA8B, ZNF320, GPR161, RTL6, NDST1, METRNL, SLC33A1, CTDSPL, PCSK7, C3orf70, SLC7A11, CCL28,
PPP2R2C, FAM89B, MLLT6, AGO2, KLF7, SOCS4, MYLK, RABL6, RBM15B, TMEM107, GNA13, OSGIN2, PHLDA1, OR52D1, DNASE1, RNF43, ATP8B2, DLEC1, FSD2, FAM78A, GCNA, MEX3D, MAPK6, RAB31, CLPTM1L,
SH2B3, SHROOM4, KANTR, ZBTB41, CCSAP, POGK, TMEM230, ST6GALNAC6, SOWAHC, GPR157, TEX2, SZRD1, AKT2, FGFRL1, ARPP19, PLEKHH1, PHKG1, ATM, ARHGAP19, POLR2M, NIN, ADIPOR1, IQCE, PAQR3, NDC1,
TMEM219, TMEM54, CEBPG, MLEC, NF1, ARGFX, FAM227A, WDR31, TVP23A, RNASE3, GALNT11, CHSY1, RAB11FIP3, STIMATE, MINDY2, MARVELD1, CCNJ, C3orf62, ZNF382, E2F1, B4GALT2, BRI3BP, CCDC3, PIP5K1C, NTRK3,
AOC2, RNF7, ZNF500, RAP2A, GPR180, SS18L1, CASKIN1, NPIPB5, ZBTB2, AGXT, CEP164, KCNIP4, NPIPB13, CCDC85C, METRN, FAM13B, RRAGD, C1orf115, MAP3K10, STK35, CSP2, GJA3, PEX26, HOMER1, PABPC3,
PLA2G12A, TRAK1, NTAN1, PTPN4, NCS1, INAFM2, BEND6, SNX13, EFCAB12, NIPA1, BDNF, MBTPS1, ARPC1B, MTMR12, NBPF8, SCAND3, MSH3, ST8SIA1, ZNRF3, NLRC3, SAMD11, PARD6G, ENTPD1, FTH1, WDR45B,
FMO1, BPNT2, FSCN3, PHC1, EMILIN2, ZNG1C, XPOT, SSBP4, CPLANE1, BTBD6, NAB1, USP49, ENDOD1, TINCR, CEP295, CDK2AP1, PTEN, GOLGA6L9, MTX3, SZT2, EXOSC6, TMEM38A, JOSD1, GAS6, DST,
PTP4A2, SLC4A5, RNASEH1, PRSS53, NPIPB2, DPEP3, MAP3K21, MAB21L3, UHMK1, FEM1C, HES6, MREG, SYNE2, CCDC88A, CREBL2, TCFL5, OBSCN, MGAT4A, TEAD1, CACNA1H, DCP2, MED13, KCTD20, UBE2Q2, NPIPA2,
BMP8B, ZDHHC18, DPEP2, KIAA1671, CDC5L, KCND3, NOTCH2NLB, RMND5B, MXI1, UBE2W, TGFA, LRRC69, ST3GAL2, MDM4, PI4K2A, CIB2, PAQR5, RNF11, SLC4A8, RAD9A, SAPCD2, ZNF286A, CFAP44, OR51I2, ZNF75A,
MEIS3, WWC1, ARL6IP1, KLHL42, KIRREL1, TMEM203, SACS, TRIM2, ZNF638, MARCHF1, MGAT4C, PTPRU, SLC25A23, SPOPL, KCNC4, WTIP, TRIO, NUAK1, NUS1, GFOD1, C6orf120, UBE2D4, HPCA, PLEKHA8, ENTR1,
JADE2, MDFIC, SETD7, ZRANB1, ACVR2B, CCNY, TINAGL1, RFLNB, TLCD4, LRP8, CNOT7, TAS2R14, RAPGEF1, PTCD1, NLK, ZNF354B, GALNT10, IFNGR2, EGLN1, TXNDC11, DCUN1D3, TMEM250, OSBPL10, ZBTB44, COL1A2,
ZDHHC11B, TIMCC, CENATAC, RHOQ, WDR13, GOLGA4, REV3L, CCZ1B, MTURN, C6orf62, GOLM2, MMD, MBOAT2, NETO2, TTR, OGFRL1, SSTR2, ANKRD33B, SLC39A1, LRRC75A, MIB1, FAM89A, KBTBD11, HMGA2, TLE2,
MINAR1, SLC30A9, KMT2C, LYPLA1, CNTRL, CDK6, KIF1C, NADK, SPTBN1, RB1CC1, SHOX, CHRNG, LHFPL5, FBXO45, ALDH8A1, B3GALNT2, BRD10, LPGAT1, ANKS6, CA5B, AGPAT3, PCDHGA1, NBPF14, ZNF496, MTMR7,
PDXP, IRAK1, LRP3, PSPN, VOPP1, FTL, WWC3, TF, WDFY1, KIFC2, ZBTB20, AVPR1A, TMEM167A, HINT3, ATP9A, PCDH7, RPSA2, SLC25A33, LRRC7, RSPH9, SENP2, DPP9, ADO, ISCA1, ZDHHC3,
SCIMP, SLC71A2, ARHGAP11A, SYNC, ARMC10, EMB, TMTC4, TPST2, ATP6V1C2, UBAC1, NBPF20, ZFR2, CMTM4, PPP1R27, AKT1, SLC35E3, TTC3, RC3H2, PTAR1, LSM11, TTLL3, SLC35E1, SNX22, KCNH8

Gene set: GSE166783_1_v_2_tp53_human
tp53 ko ctrl material input pbs / hct116 vs tp53 ko ncs rpf material ribosome protected fragments neocarzinostatin (4 h) / hct116 (RummaGEO, )
Study: GSE166783
Link: https://rummageo.com/term-search?q=GSE166783
